Set: Tubastatin-A
Species: Homo sapiens
Database: Enrichr library LINCS L1000 Chem Pert Consensus Sigs
Set type: genes differentially expressed after treatment with a drug or compound
Resource: https://maayanlab.cloud/sigcom-lincs/#/Download

Up-regulated or higher (244):
ABCB6, ABCC4, ABHD4, ACD, ACOT13, ADGRG2, AHNAK2, AKR1B1, AKR1B10, AKR1C1, AKR1C2, AKR1C3, ALDH1A2, ALDH3A1, AMACR, APOO, AQP3, ARMCX6, ASRGL1, ATP6V0E2, ATP6V1D, AZGP1, B4GAT1, BBS4, BCHE,
BCL11B, BEX1, BEX3, BEX4, BIN1, BLMH, BPHL, BSCL2, BTG3, CA12, CADPS2, CALML3, CALML5, CCL20, CD44, CDKN3, CEACAM7, CENPU, CEP70, CFB, CGRRF1, CHGB, CHI3L2, CLGN, CLIP3,
COCH, CP, CRABP1, CTSA, CXCL10, CYB5A, CYB5R4, CYFIP2, CYP4F3, DCK, DCT, DCTD, DDX3Y, DEFB1, DHRS7, DSG1, DST, EIF1AY, ENO2, EPB41L3, EPHX1, EYA1, FABP5, FADS1, FADS2,
FAM171A1, FGB, FGF13, FGG, FLOT1, FOXO4, FXYD5, FYB1, G6PD, GABARAPL1, GABRE, GAL, GCH1, GCLM, GEM, GGH, GLRX, GNAS, GNB5, GREM1, GSPT2, GSTA4, HLA-C, HMG20B, HPF1,
HPGD, HSPA12A, HSPA14, IL15, IL7R, IMPA2, INA, ISL1, ITGA4, ITM2C, JAKMIP2, JARID2, KCND3, KDM5D, KIF2A, KIF5C, KIFAP3, KRT1, KRT2, LANCL1, LGALS3BP, LPAR1, LRRFIP1, LTF, MAB21L1,
MAGED1, MAGEH1, MAP2K6, MAPK13, MBOAT2, MCAM, MCUB, MDK, ME1, MLF1, MLLT11, MPC2, MSRB1, MSRB2, NAMPT, NAP1L2, NBEA, NDN, NEBL, NELL2, NME4, NOVA1, NPTX2, NPY, NQO2,
NR0B1, NSG1, NTS, NUDT11, NUSAP1, OLFM1, OPN3, OPTN, PARD3, PBLD, PCGF2, PCLAF, PDE10A, PDZK1IP1, PEPD, PFN2, PHYH, PI3, PIR, PLAC8, PLCE1, PLCL1, PLEKHA5, PLP1, PNMA2,
PPP2R3A, PRKCA, PROM1, PROS1, PTGDS, PTGER3, PTP4A3, PTPRD, QPCT, RBPMS, RDH11, REEP1, RETREG1, RHCG, RIDA, RORA, RPA3, RPS4Y1, RTN1, S100A11, S100A7, SAP30, SCG5, SCML1, SELL,
SERPINB3, SERPINB4, SERPINB9, SH3GL3, SLC1A1, SLC38A6, SLURP1, SOX11, SPINK1, SPINK5, ST6GAL1, STMN2, SYNGR3, SYT1, TAC1, TCEAL9, TCF7, TCN1, TDP2, TMEFF1, TMEM45A, TMSB15A, TNFAIP8, TNFSF10, TPBG,
TRAPPC3, TRIP6, TSPYL5, TUBA1A, TUBA4A, TUBB2A, TUBB2B, TUSC3, TXN, TYRP1, UBE2L6, UCHL1, UCP2, USP9Y, WASHC3, WDTC1, WWOX, ZBTB18, ZC2HC1A

Down-regulated or lower (245):
ABCA8, ACKR3, ACTA1, ACTN4, ADAMTS1, ADCY9, ADH1B, ADIPOR2, ADIRF, AGR2, AKAP12, AKAP8L, AMIGO2, ANXA3, ARHGEF12, ATF1, ATF4, AXIN1, BCL7A, BIK, BLNK, C1QA, C2CD2, CALD1, CALM3,
CAMP, CANT1, CASP2, CAV1, CAVIN1, CCN1, CCN2, CCNL2, CCT8, CD55, CD9, CDH1, CDH11, CDK9, CDS1, CDV3, CEMIP, CFD, CHERP, CHST15, CKM, CLDN7, CLEC2D, CLIC3, COL10A1,
COL3A1, COL4A2, COL5A2, COL6A3, COL9A2, COMP, CPE, CREB3L2, CST7, DAZAP2, DCN, DDX21, DEFA4, DEPTOR, DHRS2, DOCK9, DSG2, DVL1, EFNA1, EFNB2, EHF, EIF1AX, EIF2S3, EIF4G1, EIF5,
EIF5A, ELANE, EMP1, ENC1, ENO3, ENOPH1, EPAS1, EPB41L4B, EPCAM, EPHA3, EPS8L1, ESRP1, ESRP2, ETS2, EXOSC4, EZR, F3, FAM3C, FAP, FBN1, FCGR2B, FCN3, FEZ1, FILIP1L, FLNB,
FN1, FST, FUBP1, FZD5, G3BP1, GALNT3, GASK1B, GATA6, GBP1, GLUL, GPNMB, GPRC5A, GZMB, HHEX, HIP1, HK2, HOOK2, HOPX, HS3ST1, HSPA6, HTRA1, IGFBP3, IL1B, IL1RN, IPO7,
IRF6, IVNS1ABP, KANK1, KCTD12, KDM6A, KLHDC8A, KLHL21, KLK10, KRT14, KRT17, KRT18, KRT19, KRT8, LAMA3, LMO4, LPL, LYZ, MCL1, MED17, MEF2A, MEF2C, MFAP5, MLXIP, MYO1B, MYO5C,
NADK, NBPF10, NCALD, NEDD9, NFATC3, NLRP2, NMT1, NOTCH2, NR3C1, NRP1, NUPR1, OBSL1, ODC1, PABPC4, PAN2, PAWR, PDGFRA, PEG3, PER2, PERP, PGGHG, PHACTR2, PHLDA1, PLS3, PLXNB2,
PMP22, POLR1C, POSTN, PPP1R15A, PPP2CB, PQBP1, PRDX2, PRELP, PRMT1, PSAT1, PTGIS, PUDP, PWP2, RAB11FIP1, RAB25, RAP1GAP2, REEP5, RESF1, RHOBTB3, RIOX2, RNASE1, RPL10, RRS1, SDC4, SERHL2,
SERPINE1, SFRP4, SGPP1, SHMT2, SIRT3, SLC20A1, SLC38A1, SLC38A2, SMC1A, SNX5, SON, SPARCL1, SPINT2, ST6GALNAC5, STAR, STC2, STX3, SYNE2, TACC1, TACSTD2, TAF1D, TAGLN, TCF7L2, TGFBR2, THBS1,
TJP2, TM4SF1, TOB2, TOMM20, TPSAB1, TPSB2, TTN, TXNIP, UBE2G2, UTP14A, VEGFA, VSIG4, VWF, WEE1, WSB1, YAP1, ZBED2, ZC3H4, ZHX2, ZNF586
